Organism: Homo sapiens
Source: Harmonizome dataset CMAP Signatures of Differentially Expressed Genes for Small Molecules
Set type: small molecule perturbation
Association: gene-small molecule associations by differential expression of gene following small molecule perturbation
Measurement: gene expression by microarray

Increased expression (97):
ABCA1, AMDHD2, ANKRD40, ARAP1, ATP8B2, BLTP1, CACNB1, CADM4, CAMK2B, CASP4, CD38, CD59, CD70, CDK20, CEP162, CFP, CHRNA3, CNN1, COQ7, CREM, DHODH, DMWD, DNAJB12, DPY19L1, EHD1,
EPHB4, ERMAP, ESR1, FBXL7, FHL1, FLRT2, GPNMB, GRB10, GSDMD, GSDME, GSTCD, KANSL1L, KCTD13, KDM5A, KHDRBS2, KMT2A, LILRA1, LRP6, LRRTM2, LYST, MAP3K8, MAU2, MCCC2, MCTP2, MEG3,
MINDY1, MMP14, MRTFA, MTARC1, MUC3A, MVK, MYO10, MYOZ1, N4BP2L2-IT2, NCOA1, NEDD9, NIPSNAP3B, OAS2, PLEKHA5, PLSCR3, PPP1R16B, PRB1, PRICKLE3, PSIP1, PVR, QTGAL, RGS10, RNF122, SAV1, SDC1,
SFI1, SLC2A8, SLC3A1, SYNJ2, TBCD, TECPR2, TEX261, TFF2, TNFAIP2, TOX, TRANK1, TRMT44, URB1, WDR45, WNK1, WSCD1, WWP2, ZC3H7B, ZFTRAF1, ZNF287, ZNF500, ZNF76

Decreased expression (95):
- ACTR8 (actin related protein 8)
- ADAM23 (ADAM metallopeptidase domain 23)
- AGPAT3 (1-acylglycerol-3-phosphate O-acyltransferase 3)
- ALDOC (aldolase, fructose-bisphosphate C)
- ALPK1 (alpha kinase 1)
- AP4M1 (adaptor related protein complex 4 subunit mu 1)
- ARHGEF1 (Rho guanine nucleotide exchange factor 1)
- ASTE1 (asteroid structure-specific endonuclease 1)
- ATAD5 (ATPase family AAA domain containing 5)
- BMP15 (bone morphogenetic protein 15)
- BSCL2 (BSCL2 lipid droplet biogenesis associated, seipin)
- BTF3P12 (basic transcription factor 3 pseudogene 12)
- C1GALT1 (core 1 synthase, glycoprotein-N-acetylgalactosamine 3-beta-galactosyltransferase 1)
- C3 (complement C3)
- CD320 (CD320 molecule)
- CDK6 (cyclin dependent kinase 6)
- CENPB (centromere protein B)
- CHAF1B (chromatin assembly factor 1 subunit B)
- CHMP7 (charged multivesicular body protein 7)
- CIAO3 (cytosolic iron-sulfur assembly component 3)
- CIC (capicua transcriptional repressor)
- CIRSR (corepressor of RBPJ and splicing regulator)
- COX16 (cytochrome c oxidase assembly factor COX16)
- CPTP (ceramide-1-phosphate transfer protein)
- DAPP1 (dual adaptor of phosphotyrosine and 3-phosphoinositides 1)
- DDN (dendrin)
- DDX31 (DEAD-box helicase 31)
- DIP2A (DIP2 acetate--CoA ligase A)
- DNAJC3 (DnaJ heat shock protein family (Hsp40) member C3)
- DSPP (dentin sialophosphoprotein)
- EDAR (ectodysplasin A receptor)
- EIF2AK2 (eukaryotic translation initiation factor 2 alpha kinase 2)
- ENAH (ENAH actin regulator)
- ERCC6L (ERCC excision repair 6 like DNA helicase)
- ETV6 (ETS variant transcription factor 6)
- FADS2 (fatty acid desaturase 2)
- FBXW7 (F-box and WD repeat domain containing 7)
- FHOD1 (formin homology 2 domain containing 1)
- FUT8 (fucosyltransferase 8)
- GAB2 (GRB2 associated binding protein 2)
- GPR27 (G protein-coupled receptor 27)
- H2AC14 (H2A clustered histone 14)
- HMGB3P1 (high mobility group box 3 pseudogene 1)
- HRAS (HRas proto-oncogene, GTPase)
- IRF9 (interferon regulatory factor 9)
- KCNK5 (potassium two pore domain channel subfamily K member 5)
- KCNMB3 (potassium calcium-activated channel subfamily M regulatory beta subunit 3)
- KLF1 (KLF transcription factor 1)
- LDAF1 (lipid droplet assembly factor 1)
- LINC00339 (long independently transcribed non-coding RNA 339)
- LRRC20 (leucine rich repeat containing 20)
- MAP4K3 (mitogen-activated protein kinase kinase kinase kinase 3)
- MINDY3 (MINDY lysine 48 deubiquitinase 3)
- MPZ (myelin protein zero)
- NIPAL2 (NIPA like domain containing 2)
- NPFFR1 (neuropeptide FF receptor 1)
- NUBP2 (NUBP iron-sulfur cluster assembly factor 2, cytosolic)
- NUDT6 (nudix hydrolase 6)
- ORC2 (origin recognition complex subunit 2)
- PIK3C2B (phosphatidylinositol-4-phosphate 3-kinase catalytic subunit type 2 beta)
- PLEKHM2 (pleckstrin homology and RUN domain containing M2)
- PLS1 (plastin 1)
- POR (cytochrome p450 oxidoreductase)
- RAB3A (RAB3A, member RAS oncogene family)
- RAB3IL1 (RAB3A interacting protein like 1)
- RARS1 (arginyl-tRNA synthetase 1)
- RETN (resistin)
- REXO4 (RNA exonuclease 4)
- RFNG (RFNG O-fucosylpeptide 3-beta-N-acetylglucosaminyltransferase)
- RPP25 (ribonuclease P/MRP subunit p25)
- RWDD3 (RWD domain containing 3)
- SETD1A (SET domain containing 1A, histone lysine methyltransferase)
- SIRT2 (sirtuin 2)
- SIRT6 (sirtuin 6)
- SLC17A5 (solute carrier family 17 member 5)
- SMR3A (submaxillary gland androgen regulated protein 3A)
- SNRPN (small nuclear ribonucleoprotein polypeptide N)
- SPATA7 (spermatogenesis associated 7)
- SPIDR (scaffold protein involved in DNA repair)
- SPRY1 (sprouty RTK signaling antagonist 1)
- SSBP3 (single stranded DNA binding protein 3)
- ST3GAL1 (ST3 beta-galactoside alpha-2,3-sialyltransferase 1)
- STAG3L1 (STAG3 cohesin complex component like 1 (pseudogene))
- STARD8 (StAR related lipid transfer domain containing 8)
- TBL3 (transducin beta like 3)
- TBX19 (T-box transcription factor 19)
- TFAP4 (transcription factor AP-4)
- TKFC (triokinase and FMN cyclase)
- TM7SF2 (transmembrane 7 superfamily member 2)
- TMEM127 (transmembrane protein 127)
- TTC4 (tetratricopeptide repeat domain 4)
- UPK3A (uroplakin 3A)
- ZHX2 (zinc fingers and homeoboxes 2)
- ZKSCAN3 (zinc finger with KRAB and SCAN domains 3)
- ZNF32 (zinc finger protein 32)

Gene set: riluzole-2334
